CPC006 AGS 6H-verapamil hydrochloride-10.0
Homo sapiens, Enrichr library LINCS L1000 Chem Pert

Set type: genes differentially expressed after treatment with a drug or compound
Resource: https://clue.io/

Up-regulated or higher (96):
LAIR2, ZPBP, SRCAP, BAX, CCNC, SYNRG, NUBP2, CLU, KIAA0894, PUS7L, ULK2, PGAM1, PIP, LMO4, PLCE1, ZNRF4, COPS8, JUN, TANC2, KRT6A, PRKCI, KLK8, HESX1, FASTKD5, IGHM,
ZSCAN32, TBC1D1, NR4A2, APBA1, PLXNB2, ITGB1BP1, MIA2, AAGAB, CHML, TBC1D31, PTMA, ZBTB3, TRBV10-2, TJAP1, CTSE, CAB39, BLOC1S1, WASHC3, PTN, ZNHIT1, RTN3, FTSJ1, LMX1B, CPD, ASB4,
KCNMA1, NPRL3, ZNF839, MOG, CEP68, TCP10L3, HEMK1, HAVCR1, TGM2, PRR14, ITPR1, GSAP, EXT1, DTNA, BAG3, PPP1R17, HNRNPA3, HIP1R, SNCA, LOXL3, HINT1, COPS7B, PIP4K2A, H2BC8, TMPO,
MTCL1, NR3C1, RAB3GAP2, ENSA, ZNF84, CEP76, IL16, ZNF93, INF2, POLR1HASP, MRPL15, NMT1, PSMD10, PREPL, ZRSR2, NRP1, OCEL1, JMJD7, LILRA5, RGS10, ZP2

Down-regulated or lower (68):
FAM120A, ALG8, GNA15, NPRL2, DCUN1D4, STX1A, FPR1, ARL6IP4, GOLGB1, GABRA4, ATF7IP, BMP7, BAZ2A, CUL5, COPZ2, CTSD, ITGB3, EIF4B, CA5BP1, CTNNA1, CDK19, CLN5, CTR9, TNFRSF4, HADHB,
HCG4, UFM1, ASS1, DNMT3L, FBP2, SLC37A4, ESR1, DDX17, CCDC33, ARHGAP35, CAPRIN2, CYP20A1, AGBL5, PPIG, AAK1, PLEKHH3, CCL18, SOX11, FOXG1, CORO1A, CDKN2A, STAT5B, GLP1R, ALMS1, HNF4A,
CHD7, CDC14B, PRSS23, DNTTIP2, BLK, ICMT, DSCR4, EP400, NUDT7, AP3S2, DNAJC12, AKR1C1, H4C4, AKR1C2, CYB5R4, ABHD2, DHRS12, AMZ2
